Organism: Homo sapiens
Source: Harmonizome dataset Tahoe Therapeutics Tahoe 100M Perturbation Atlas
Set type: drug perturbation
Association: gene-drug perturbation associations by differential expression of gene following drug perturbation
Measurement: gene expression by RNA-seq

Increased expression (100):
COL6A3, IGFBP3, NDRG1, TM4SF1, SERPINE1, STC1, VIM, VEGFA, GOLGA4, JARID2, COL1A2, ITGA2, LIMS1, ATP13A3, LOXL2, ITGB1, FN1, ST3GAL1, SPAG9, CALR, CLMP, ARRDC3, RAB6A, MMAB, KLF7,
UBA6, RASA2, TMEM158, ADM, SLC5A3, MYH9, NAV2, SIPA1L3, POSTN, ITCH, SQLE, FMNL2, RABGEF1, ERRFI1, GANAB, HSP90AB1, PLEC, ELL2, SDC2, DOCK5, MRPS6, COPA, RNF13, MYO9B, HIPK2,
BIRC6, IGFBP7, KDM7A, HIVEP2, IFI6, ADAM17, FAM107B, CD59, NGLY1, NPC1, BACE2, P4HB, RARS1, KDM2A, CANX, FAM91A1, CEMIP, HAS2, P4HA1, FOXJ3, NUP58, KMT2C, RERE, TMEM41B, HYCC1,
ESYT2, SRP54, HIPK1, TMF1, AVL9, ELOVL5, PIK3C2A, TFPI, SREBF2, APLP2, USP36, COG5, CSPP1, VMP1, MRTFA, PPP1R18, EEF2, GSK3B, EIF2AK3, PPP1R15A, ARHGEF10, ZBTB38, SEC22A, CSDE1, AKAP12

Decreased expression (100):
- HSPA5 (heat shock protein family A (Hsp70) member 5)
- PLOD2 (procollagen-lysine,2-oxoglutarate 5-dioxygenase 2)
- CDH13 (cadherin 13)
- COL1A1 (collagen type I alpha 1 chain)
- GAPDH (glyceraldehyde-3-phosphate dehydrogenase)
- ALCAM (activated leukocyte cell adhesion molecule)
- GBE1 (1,4-alpha-glucan branching enzyme 1)
- NAMPT (nicotinamide phosphoribosyltransferase)
- CALD1 (caldesmon 1)
- CNTN5 (contactin 5)
- FNDC3B (fibronectin type III domain containing 3B)
- CADM1 (cell adhesion molecule 1)
- DST (dystonin)
- RBMS3 (RNA binding motif single stranded interacting protein 3)
- MAML2 (mastermind like transcriptional coactivator 2)
- RPS6 (ribosomal protein S6)
- TMSB10 (thymosin beta 10)
- PDE4D (phosphodiesterase 4D)
- ZBTB20 (zinc finger and BTB domain containing 20)
- DPYD (dihydropyrimidine dehydrogenase)
- EGFR (epidermal growth factor receptor)
- EXT1 (exostosin glycosyltransferase 1)
- ASPH (aspartate beta-hydroxylase)
- ACTG1 (actin gamma 1)
- IER3 (immediate early response 3)
- HSP90AA1 (heat shock protein 90 alpha family class A member 1)
- SLC39A14 (solute carrier family 39 member 14)
- RUNX1 (RUNX family transcription factor 1)
- CAV1 (caveolin 1)
- GLIS3 (GLIS family zinc finger 3)
- CXCL8 (C-X-C motif chemokine ligand 8)
- IL6ST (interleukin 6 cytokine family signal transducer)
- UBE2E2 (ubiquitin conjugating enzyme E2 E2)
- MARCKS (myristoylated alanine rich protein kinase C substrate)
- NALF1 (NALCN channel auxiliary factor 1)
- PRELID2 (PRELI domain containing 2)
- TRPS1 (transcriptional repressor GATA binding 1)
- TRIO (trio Rho guanine nucleotide exchange factor)
- PSD3 (pleckstrin and Sec7 domain containing 3)
- RPS8 (ribosomal protein S8)
- RPL35A (ribosomal protein L35a)
- DCBLD2 (discoidin, CUB and LCCL domain containing 2)
- ABI3BP (ABI family member 3 binding protein)
- SEMA5A (semaphorin 5A)
- ZFPM2 (zinc finger protein, FOG family member 2)
- RPS20 (ribosomal protein S20)
- FOXP1 (forkhead box P1)
- RIGI (RNA sensor RIG-I)
- TPM1 (tropomyosin 1)
- IRF1 (interferon regulatory factor 1)
- IMMP2L (inner mitochondrial membrane peptidase subunit 2)
- TENM3 (teneurin transmembrane protein 3)
- CDH2 (cadherin 2)
- EXOC4 (exocyst complex component 4)
- MAGI2 (membrane associated guanylate kinase, WW and PDZ domain containing 2)
- ADAM12 (ADAM metallopeptidase domain 12)
- MAP1B (microtubule associated protein 1B)
- ADAMTS6 (ADAM metallopeptidase with thrombospondin type 1 motif 6)
- TGFBI (transforming growth factor beta induced)
- YBX1 (Y-box binding protein 1)
- QKI (QKI, KH domain containing RNA binding)
- ATXN1 (ataxin 1)
- NREP (neuronal regeneration related protein)
- FBN1 (fibrillin 1)
- NABP1 (nucleic acid binding protein 1)
- RPS3 (ribosomal protein S3)
- COL7A1 (collagen type VII alpha 1 chain)
- NAV3 (neuron navigator 3)
- GLIPR1 (GLI pathogenesis related 1)
- AHR (aryl hydrocarbon receptor)
- COL5A1 (collagen type V alpha 1 chain)
- NKAIN3 (sodium/potassium transporting ATPase interacting 3)
- PKM (pyruvate kinase M1/2)
- GARS1 (glycyl-tRNA synthetase 1)
- RPS19 (ribosomal protein S19)
- PABPC1 (poly(A) binding protein cytoplasmic 1)
- PARP14 (poly(ADP-ribose) polymerase family member 14)
- EIF4G3 (eukaryotic translation initiation factor 4 gamma 3)
- SLC24A3 (solute carrier family 24 member 3)
- CSF1 (colony stimulating factor 1)
- PLCB1 (phospholipase C beta 1)
- PRKDC (protein kinase, DNA-activated, catalytic subunit)
- RPL11 (ribosomal protein L11)
- PTP4A2 (protein tyrosine phosphatase 4A2)
- PTPRK (protein tyrosine phosphatase receptor type K)
- RPL8 (ribosomal protein L8)
- EBF1 (EBF transcription factor 1)
- CUX1 (cut like homeobox 1)
- RPS24 (ribosomal protein S24)
- ZFAND3 (zinc finger AN1-type containing 3)
- FER (FER tyrosine kinase)
- RPLP1 (ribosomal protein lateral stalk subunit P1)
- MBNL1 (muscleblind like splicing regulator 1)
- WSB1 (WD repeat and SOCS box containing 1)
- PIEZO2 (piezo type mechanosensitive ion channel component 2)
- INTS6 (integrator complex subunit 6)
- ZC3HAV1 (zinc finger CCCH-type containing, antiviral 1)
- NUCKS1 (nuclear casein kinase and cyclin dependent kinase substrate 1)
- RAD21 (RAD21 cohesin complex component)
- TNFAIP3 (TNF alpha induced protein 3)

Gene list: Aprepitant_HS-578T
Aprepitant perturbation in HS-578T cell line (Tahoe Therapeutics)
